Organism: Mus musculus (genes given as human orthologs)
Source: ChEA3 benchmark signatures
Content: genes that go down after a single transcription factor is knocked out, knocked down or overexpressed (GEO study)

Genes (296):
AARD, ABHD3, ABLIM3, ACAA2, ACTR6, ADA, ADAM8, ADAMTS16, ADGRG1, ADGRL4, ADM, AFF1, AGTR1, ALDH1A1, ALDH1B1, ALDH3A2, ALDH3B1, AMHR2, APOLD1, AQP5, ARHGAP26, ARHGDIG, ASNS, ATP10D, BAG3,
BLTP3B, BMP2, BST2, C1QTNF7, CALB1, CAMSAP3, CBLN1, CBLN4, CBR3, CCDC61, CCNJL, CD200, CD2AP, CD34, CDC14B, CDH9, CELA3B, CGA, CGN, CHAC2, CLEC1B, CLU, CMTM8, CNGA1, CNTN5,
CPA1, CPA2, CPEB2, CST8, CST9, CTRL, CTXN3, CXCR4, CYP11A1, CYP26B1, DCLK1, DCT, DDIT4L, DMRT1, DMRTA1, DNAJC12, DOC2B, DOCK4, DRP2, DUSP4, EGR1, ELFN1, EMCN, EPS8, EREG,
ESM1, ETNK2, ETV2, EXPH5, FADS6, FDXR, FKBP9, FMNL2, FNDC5, FRMD6, FRMPD1, FST, GADD45G, GAMT, GAP43, GAS6, GASK1B, GBP2, GEM, GIMAP4, GJA4, GK5, GNA14, GPAT3, GPR37,
GREB1, GREB1L, GSTA2, GSTM1, GSTM2, GXYLT2, HAS3, HECW2, HK1, HMGCS2, HPCAL1, HPGD, HS6ST1, HSBP1L1, HTRA1, ICAM2, IDI1, IFITM1, IFNAR1, IGFBP2, IL10RB, IL15, INHA, INHBB, INSYN2B,
ITGA6, ITGB5, ITPKA, JAK1, KANK3, KCNE3, KCNH1, KCNT1, KCTD14, KDF1, KLHL23, KLK1, KRT20, KRT8, KYAT3, LDHB, LGALS7, LGR5, LHX9, LMO2, LRRC4, LYPD6, MBNL3, MBOAT2, MCRIP2,
ME1, MED14, METTL24, MEX3C, MFAP3L, MID1IP1, MLXIPL, MMD2, MMP15, MPZL2, MSX1, MTCL1, MYL1, MYL9, MYO1A, MYO5B, MYZAP, NIBAN1, NIPAL1, NOS3, NPPC, NR0B1, NR5A1, NRN1, NRTN,
NUCB2, NUDT19, NXF3, ORC1, PACSIN2, PANK1, PCSK6, PF4, PGBD5, PHLDA1, PIK3R3, PKIG, PKP2, PLA2G5, PLBD1, PLD1, PLEKHB1, PLVAP, PLXDC1, PLXND1, PNLIP, PNLIPRP1, PNLIPRP2, POPDC3, PPARA,
PPBP, PPCS, PRR13, PSAT1, PTGR1, PTPRO, RALGPS2, RASA3, RASEF, RASGEF1B, RASGRP3, REC8, REEP1, RGCC, RGN, RGS11, RGS18, RGS2, RIMKLA, RMDN2, RMST, RNASE1, RND2, RNF128, RNF19B,
RPH3AL, RUNX1, SAT2, SEL1L3, SEMA7A, SEPTIN4, SERPINI1, SGK1, SH2D4A, SHISA2, SHISA6, SIGLEC5, SLC18A2, SLC1A6, SLC35D3, SLC35G1, SLC41A2, SLC7A2, SLITRK1, SMCP, SMOC1, SMPDL3B, SMPX, SNCA, SOX18,
SOX9, SPHKAP, SPINT2, SPP1, SPRR2D, SPSB4, ST3GAL5, STAMBPL1, STC2, STT3B, SVOPL, SYBU, TAF7L, TAL1, TDRP, TEX15, TGM3, THBD, TIE1, TIMP1, TKT, TLE5, TLE6, TMEM174, TMEM184A,
TMEM204, TMEM35A, TMEM50B, TMPRSS13, TNFRSF19, TNFRSF21, TPH2, TRANK1, TRHDE, TTC38, TTC39A, TUBB1, TULP2, TXNDC2, VAV3, VGLL2, VNN1, VSIG10, VWCE, VWF, WNT6

Experiment: CBX2 KO MOUSE GSE29485 CREEDSID GENE 381 DOWN
